Organism: Homo sapiens
Source: Enrichr library LINCS L1000 Chem Pert
Set type: genes differentially expressed after treatment with a drug or compound
Resource: https://clue.io/

Up-regulated or higher (85):
- PSAP (prosaposin)
- SERPINB3 (serpin family B member 3)
- FABP4 (fatty acid binding protein 4)
- DNAJB6 (DnaJ heat shock protein family (Hsp40) member B6)
- ADGRG2 (adhesion G protein-coupled receptor G2)
- ANXA5 (annexin A5)
- VEGFC (vascular endothelial growth factor C)
- STOM (stomatin)
- ACOT7 (acyl-CoA thioesterase 7)
- SQOR (sulfide quinone oxidoreductase)
- EPB41L3 (erythrocyte membrane protein band 4.1 like 3)
- FHOD3 (formin homology 2 domain containing 3)
- TM6SF1 (transmembrane 6 superfamily member 1)
- SOCS2 (suppressor of cytokine signaling 2)
- CHRDL1 (chordin like 1)
- DPYSL2 (dihydropyrimidinase like 2)
- RUNX3 (RUNX family transcription factor 3)
- EFEMP1 (EGF-like fibulin extracellular matrix protein 1)
- PXDN (peroxidasin)
- SLC1A1 (solute carrier family 1 member 1)
- CLIC5 (CLIC family member 5)
- GPR137B (G protein-coupled receptor 137B)
- TFAP2B (transcription factor AP-2 beta)
- RGS10 (regulator of G protein signaling 10)
- MME (membrane metalloendopeptidase)
- EFHD1 (EF-hand domain family member D1)
- KLF6 (KLF transcription factor 6)
- AKAP12 (A-kinase anchoring protein 12)
- HSP90B1 (heat shock protein 90 beta family member 1)
- FYB1 (FYN binding protein 1)
- STC1 (stanniocalcin 1)
- IDS (iduronate 2-sulfatase)
- PTN (pleiotrophin)
- ME2 (malic enzyme 2)
- IKBKE (inhibitor of nuclear factor kappa B kinase subunit epsilon)
- RARRES1 (retinoic acid receptor responder 1)
- IER3 (immediate early response 3)
- SORD (sorbitol dehydrogenase)
- VAT1 (vesicle amine transport 1)
- CXCL12 (C-X-C motif chemokine ligand 12)
- APOD (apolipoprotein D)
- KDM5D (lysine demethylase 5D)
- AKT3 (AKT serine/threonine kinase 3)
- PHLDA1 (pleckstrin homology like domain family A member 1)
- JAG1 (jagged canonical Notch ligand 1)
- ALOX5AP (arachidonate 5-lipoxygenase activating protein)
- UCHL1 (ubiquitin C-terminal hydrolase L1)
- BASP1 (brain abundant membrane attached signal protein 1)
- CXCL13 (C-X-C motif chemokine ligand 13)
- LCK (LCK proto-oncogene, Src family tyrosine kinase)
- IFI6 (interferon alpha inducible protein 6)
- HDGFL3 (HDGF like 3)
- NTRK2 (neurotrophic receptor tyrosine kinase 2)
- PALLD (palladin, cytoskeletal associated protein)
- RAB11FIP2 (RAB11 family interacting protein 2)
- EIF1AY (eukaryotic translation initiation factor 1A Y-linked)
- PDZD8 (PDZ domain containing 8)
- TGFBR2 (transforming growth factor beta receptor 2)
- IRS1 (insulin receptor substrate 1)
- COTL1 (coactosin like F-actin binding protein 1)
- RGS2 (regulator of G protein signaling 2)
- ANO10 (anoctamin 10)
- CDKN1A (cyclin dependent kinase inhibitor 1A)
- XPO7 (exportin 7)
- SRGN (serglycin)
- FHL1 (four and a half LIM domains 1)
- NES (nestin)
- CCN2 (cellular communication network factor 2)
- FKBP1B (FKBP prolyl isomerase 1B)
- SAT1 (spermidine/spermine N1-acetyltransferase 1)
- KRT14 (keratin 14)
- ALCAM (activated leukocyte cell adhesion molecule)
- MXI1 (MAX interactor 1, dimerization protein)
- SLC2A10 (solute carrier family 2 member 10)
- AGTPBP1 (ATP/GTP binding carboxypeptidase 1)
- MAF (MAF bZIP transcription factor)
- COL1A1 (collagen type I alpha 1 chain)
- FAM3C (FAM3 metabolism regulating signaling molecule C)
- TUSC3 (tumor suppressor candidate 3)
- GSN (gelsolin)
- CD36 (CD36 molecule (CD36 blood group))
- ALDH1A3 (aldehyde dehydrogenase 1 family member A3)
- PLAT (plasminogen activator, tissue type)
- USP6NL (USP6 N-terminal like)
- DDX3Y (DEAD-box helicase 3 Y-linked)

Down-regulated or lower (43):
JADE2 LMNB1 MECOM GINS2 HOPX ESR1 CDC6 CCNE2 FLG DNMT3A TOP2A PLS3 MGP TBC1D16 PHKA1 DCK RRM2 SUV39H1 PLK1 DEPTOR TACC3 ESPL1 PCNA APOA1 H4C3
PLAAT3 EIF5 NUSAP1 USP1 NINJ2 GJA1 MACF1 FOXM1 SREK1 TYMS MAFB RAD51AP1 DLK1 TMT1A GRWD1 PLEKHM1 FGFR2 SFTPB

Gene list: LJP008 HCC515 24H-mocetinostat-1.11
